# LJP005 HS578T 24H-neratinib-0.37

Organism: Homo sapiens
Source: Enrichr library LINCS L1000 Chem Pert
Set type: genes differentially expressed after treatment with a drug or compound
Resource: https://clue.io/

Up-regulated or higher (50):
ABCG1 ACOX2 ADIRF ANXA4 ARHGEF2 BBOX1 BCAM CA12 CHAC1 CLEC3B CRABP2 CYFIP2 DDIT4 DUSP22 ENPP2 FLRT3 GZMA H2AC6 HBD HMOX1 HOXD1 IFI44L IFI6 LOC100505650 LY6E
MFAP5 MX1 NDRG1 NPY1R OBSL1 PLAAT3 PLCB1 POSTN PTGS2 RNASE1 S100A8 S100A9 SELENBP1 SELENOP SEMA4C SLC1A4 SLC7A11 SYNE3 SYNGR3 TENT5C TPBG TPD52L1 TRIB3 TSC22D3 TUSC3

Down-regulated or lower (58):
- CCL20 (C-C motif chemokine ligand 20)
- ZWINT (ZW10 interacting kinetochore protein)
- SRSF6 (serine and arginine rich splicing factor 6)
- HMGCS1 (3-hydroxy-3-methylglutaryl-CoA synthase 1)
- MCM4 (minichromosome maintenance complex component 4)
- RGS5 (regulator of G protein signaling 5)
- WEE1 (WEE1 G2 checkpoint kinase)
- TUBB4B (tubulin beta 4B class IVb)
- CXCL8 (C-X-C motif chemokine ligand 8)
- MCM3 (minichromosome maintenance complex component 3)
- F3 (coagulation factor III, tissue factor)
- RRM1 (ribonucleotide reductase catalytic subunit M1)
- CCNB1 (cyclin B1)
- PRKDC (protein kinase, DNA-activated, catalytic subunit)
- NEMP1 (nuclear envelope integral membrane protein 1)
- SERPINE1 (serpin family E member 1)
- FABP7 (fatty acid binding protein 7)
- ANXA3 (annexin A3)
- BAZ1A (bromodomain adjacent to zinc finger domain 1A)
- COCH (cochlin)
- SPINK1 (serine peptidase inhibitor Kazal type 1)
- CAV2 (caveolin 2)
- CDC6 (cell division cycle 6)
- MYO10 (myosin X)
- PLAU (plasminogen activator, urokinase)
- NKX3-1 (NK3 homeobox 1)
- SERPINB2 (serpin family B member 2)
- GALNT7 (polypeptide N-acetylgalactosaminyltransferase 7)
- IRS2 (insulin receptor substrate 2)
- GBP1 (guanylate binding protein 1)
- IGF2BP3 (insulin like growth factor 2 mRNA binding protein 3)
- CSGALNACT1 (chondroitin sulfate N-acetylgalactosaminyltransferase 1)
- AEBP1 (AE binding protein 1)
- DNAJC9 (DnaJ heat shock protein family (Hsp40) member C9)
- RRM2 (ribonucleotide reductase regulatory subunit M2)
- GPRASP1 (G protein-coupled receptor associated sorting protein 1)
- TMEM97 (transmembrane protein 97)
- SERINC5 (serine incorporator 5)
- CHEK2 (checkpoint kinase 2)
- GINS1 (GINS complex subunit 1)
- TOP2A (DNA topoisomerase II alpha)
- CDK1 (cyclin dependent kinase 1)
- POLE3 (DNA polymerase epsilon 3, accessory subunit)
- NR4A1 (nuclear receptor subfamily 4 group A member 1)
- TSPAN8 (tetraspanin 8)
- RFC2 (replication factor C subunit 2)
- KIFBP (kinesin family binding protein)
- PCNA (proliferating cell nuclear antigen)
- MAFF (MAF bZIP transcription factor F)
- GABBR2 (gamma-aminobutyric acid type B receptor subunit 2)
- TRIP13 (thyroid hormone receptor interactor 13)
- TUBB3 (tubulin beta 3 class III)
- TUBG1 (tubulin gamma 1)
- SFRP1 (secreted frizzled related protein 1)
- CCL2 (C-C motif chemokine ligand 2)
- RFC3 (replication factor C subunit 3)
- POLE2 (DNA polymerase epsilon 2, accessory subunit)
- NET1 (neuroepithelial cell transforming 1)
